Gene list: BRD-K92317137_-666_SW620_6.0_h_10.0_um
Species: Homo sapiens
Database: Harmonizome dataset LINCS L1000 CMAP Signatures of Differentially Expressed Genes for Small Molecules
Set type: small molecule perturbation
Association: gene-small molecule associations by differential expression of gene following small molecule perturbation
Measurement: gene expression by L1000 assay

Increased expression (151):
1060P11.3, ADM, ADORA2B, AK4, ALDH1A3, AMIGO2, ARHGEF2, ASNS, ASS1, ATF3, ATP2B1, AXL, BHLHE40, BNIP3L, BTG1, CA2, CCN1, CCND1, CCNE2, CD24, CD52, CD55, CDC42BPA, CDC50B, CEACAM6,
CEBPB, CEP15, CHI3L1, COCH, COL11A1, COL5A2, COL6A1, COL6A2, COMP, CRABP1, CTSK, CXCL8, CYP1B1, DCN, DDIT3, DDIT4, DST, DUSP1, DUSP5, ECM1, EGFR, EGR1, EGR3, EMP1, FN1,
FOS, FOSL1, FXYD5, GARS1, GEM, GLS, GPNMB, GPRC5A, GREM1, GULP1, HERPUD1, HES1, HILPDA, HK2, HMOX1, HPRT1, HSPA6, IER3, INHBA, JAG1, JCHAIN, JUNB, KDM3A, KLF4, KRT14,
KRT17, KRT6B, LAMB3, LIMCH1, LOXL2, LRRC15, LY96, MAFF, MAN1A1, MLF1, MMP9, MT1F, MT1G, MT1H, MT1M, MT1X, MXI1, MYOF, NAMPT, NDRG1, NIBAN1, NPTX2, NR4A2, OLFM4, P4HA1,
PENK, PFKFB3, PFKM, PHLDA1, PHLDA2, PLOD2, PLXNA1, PPARG, PSD3, PTPRE, RND3, RNMT, RTN1, S100A2, S100A7, S100A8, SDC1, SEMA3C, SERPINB5, SERPINE1, SFN, SHC1, SIK1, SLC1A1, SLC2A3,
SMAD7, SOX11, SPRY4, SQSTM1, STC2, STEAP1, STK26, SULF1, SYNM, TGFA, TKT, TMEM45A, TMSB15A, TNC, TPBG, TRIB1, TRIB3, TUBB6, TUFT1, TXNRD1, UBE3C, UGDH, UPP1, VEGFA, XBP1,
ZNF292

Decreased expression (41):
FGG, FOLR1, DAPK1, GPM6A, AGT, RBP1, AURKB, ASCL1, LOC100505650, TFPI, CCNF, RGS5, CDC20, BIRC5, CCNA2, COPS7A, TUBB2A, GPC3, KIF20A, CD200, AURKA, CPS1, SOX4, ECI2, B3GNT1,
TPX2, H2BC8, KIF2C, PEBP1, IGF2BP3, ASRGL1, LAMP5, NHERF1, ALDH1A1, AGR2, PLK1, IGFBP4, MEIS1, PDZK1, GRWD1, DDX3Y
